LJP005 MCF10A 24H-NVP-BEZ235-0.37
Homo sapiens, Enrichr library LINCS L1000 Chem Pert

Set type: genes differentially expressed after treatment with a drug or compound
Resource: https://clue.io/

Up-regulated or higher (145):
ABCC3 AHNAK AMIGO2 APOD AREG BNIP3L BTG1 CBLB CCNG2 CD59 CDK19 CDKN1C CFLAR CIRBP CST1 CTSS DAB2 DARS1 DHRS3 DHRS7 DKK1 DKK3 DNAJB2 DNAJC6 DUSP4
EFNA1 EGFR EPAS1 EPS8 FABP4 FBXW4 FEZ1 FN1 GAA GAS6 GATA3 GLS GPX4 GRN GSN GUSBP3 H2AC25 H2AC6 HBP1 HMGA2 IDS IFITM1 IGBP1 IGFBP3 INPP4B
IRS1 ISG20 ITGA3 ITGAV ITGB4 ITGB5 ITGBL1 JAG1 KDM3A KDM5B KLHL21 KLHL24 KRT19 LAMA3 LAMB3 LAMC2 LAMP2 LDOC1 LEPROT LGALS3 LOX LRP10 LTBP1 LTBP2 LTBP3
LXN MAFF MAP1B MET MICAL1 MLPH MME MMP7 MYL9 NEDD9 NMRK1 NOL3 NT5E OPTN ORAI3 PDCD4 PDZK1IP1 PGLS PHF20 PIK3IP1 POLD4 PRKCD PTK2B PTPRE RARRES1
RELN RHBDF1 RND3 RPS4Y1 RPS6KA2 RRAS SAT1 SEMA3C SERINC1 SERPINA3 SERPINE1 SLC35A3 SLC67A1 SNCA SOS2 SOX4 SPATA20 SPINT1 SPOCK1 SQSTM1 ST6GALNAC2 STK38L STK39 STX1A STXBP1
SULF1 SULT1A1 SYT1 TFPI TFPI2 TGM2 TM4SF1 TMEM59 TNFSF10 TNIP1 TPP1 TSC22D3 VCAN VEGFC WDR13 WDR45 YPEL5 ZFP36L2 ZNF277 ZNF91

Down-regulated or lower (154):
ASNS, TMPO, KIF18B, LAPTM4B, SCGB2A1, RANBP1, PCP4, CDC20, DTL, RRM1, AURKA, WT1, ASF1B, TMEM97, HELLS, MELK, POLE2, PLK1, CENPU, GINS2, CDC7, NEMP1, MCM3, KIF20A, SMC2,
TIPIN, ATAD2, IGL, RUVBL1, MCM6, TACC3, LBR, RAD51AP1, GATM, MIS18A, PHGDH, CCND2, PCLAF, HMGB1, MCM7, TIMELESS, LIG1, CDC45, NASP, BDH1, MSH2, PRAME, CCNA2, POP7, SCARB1,
CYCS, PARP2, MYCBP, NCAPG2, DBF4, PA2G4, ELAVL1, LMNB1, SNRNP25, TDO2, SDC2, DDX39A, DSCC1, TFRC, GAL, NUP85, PBK, H2AZ1, RFC3, SMC4, CDC25A, FEN1, RRM2, MCM2, RFC5,
RAD51, PRIM1, SDF2L1, RACGAP1, SKP2, CDK2, IARS1, UBE2S, RFC4, TUBB6, RAD54L, ZWINT, FANCI, MCAM, PGAM1, NPY, SNX10, CCNF, HSPA4L, OIP5, DONSON, BRCA1, PFKM, VDAC3, NOP56,
MYBL2, TFDP1, RPA2, BIRC5, TCN1, POLR3K, MCM10, DDIT4, CDC6, LTF, GINS1, PSAT1, GBP1, FANCG, CCT2, TK1, H2AX, EED, TYMS, SHCBP1, RCAN2, SORD, EXO1, VRK1, MCM5,
LMNB2, EZH2, IFRD2, ANP32E, RFC2, YKT6, FOXM1, TRIP13, SNRPB, KPNA2, NUP93, USP1, GCH1, TPX2, NOLC1, CSE1L, DHFR, NCAPG, HSPA14, CDK1, IDI1, MAD2L1, PCNA, TUBG1, NME1,
MCM4, UBR7, NUP107, BTG3
